Elagolix sodium_SHP-77
Homo sapiens, Harmonizome dataset Tahoe Therapeutics Tahoe 100M Perturbation Atlas

Elagolix sodium perturbation in SHP-77 cell line (Tahoe Therapeutics)

Set type: drug perturbation
Association: gene-drug perturbation associations by differential expression of gene following drug perturbation
Measurement: gene expression by RNA-seq

Increased expression (100):
MCL1, NRG1, ACTG1, GRIK1, INHBA, ADARB2, GPC6, STC1, SNTG1, NBEA, IGFBP5, EGR1, DOCK5, KIF26B, PAEP, RNF213, VGF, RORA, COL22A1, NCKAP5, STXBP5, KCNB2, ZBTB20, NAV2, ST18,
CNKSR3, CHGB, PTCHD4, TSHZ2, ERRFI1, SMYD3, ASIC2, HSPA5, CACNA1D, SVIL, EYA2, GPC5, RIMS2, CACNA1A, RABGEF1, MCTP1, GMDS, MYH9, HSPA8, NDRG1, EXT1, ZDHHC14, SNAP25, TRAPPC12, NELL1,
PITPNC1, AGO2, FNDC3A, INTS6, KLHL29, WWOX, TOX, EFNA5, PRG2, MKLN1, SQSTM1, SP100, ANKRD17, SCG2, SMAD3, GRB10, RGS17, MDGA2, PELI2, GNB1, VAV2, TIPARP, HOMER1, SLC4A7, RIGI,
FARP1, SLC7A11, SATB2, P4HB, GPATCH2L, PARM1, EGFR, PALLD, SETX, SDK1, JUN, LRFN2, BACE2, HSP90B1, SIPA1L3, ANKRD36C, CAMK1D, ZFHX3, PHF14, LOC112694756, ZBTB7C, DCBLD2, TRAPPC9, FLNA, AP1S3

Decreased expression (100):
PDE10A, PTMA, CENPF, TENM1, TOP2A, ZNF292, HNRNPA2B1, XPO1, CALCA, PCCA, MATR3, KTN1, MIS18BP1, RPL37A, G2E3, CTNNA1, NCOR1, RPL26, HNRNPU, RPS2, NAP1L1, REV3L, RPS21, RPS12, TENT5A,
PARD3, PNN, MKI67, SINHCAF, PNISR, RAD21, GPHN, PDE4D, SET, PPME1, HNRNPDL, KANTR, LUC7L3, CALM2, RPL11, CKAP5, FCHSD2, LCORL, PEG10, DHX9, NIPSNAP2, ATAD2, PDE4B, SLF1, ECT2,
PCM1, MED13L, SLC7A2, TPX2, PPP2R2A, CAMTA1, ANKRD28, NUF2, NKTR, PPP6R3, RPRD2, NUCKS1, GPCPD1, RSRC2, RPS3, MARCHF6, NALF1, FOXN3, ARGLU1, DPYSL3, RPS6, MT2A, RB1CC1, TNKS, PGAP1,
DYRK1A, TFDP2, ZFR, SMC3, COX6C, RPS8, CADM1, BCLAF1, ANLN, RPS19, RBM25, RPL17-C18orf32, KDM3A, DTL, UBR5, DLGAP5, DNAJC5, PGK1, PSD3, SEPTIN7, PHIP, NSMCE2, SMARCC1, CCDC88A, NOP58
